A-CA-04-2009(H1N1)_30Hour_None_GSE37571
Homo sapiens, Harmonizome dataset GEO Signatures of Differentially Expressed Genes for Viral Infections

Study: GSE37571
Link: http://www.ncbi.nlm.nih.gov/geo/query/acc.cgi?acc=GSE37571
Set type: virus perturbation
Association: gene-virus associations by differential expression of gene following viral infection
Measurement: gene expression by microarray

Increased expression (300):
LGALS9C, PSME2, USP41P, MX2, ADAMTS14, HCP5, HM13, LAMP3, LGMN, LNPEP, PURB, RRS1, URB1, LGALS9, KRT6B, NUP50, GBP5, ATP6V1B1, ISG15, ERVH-6, LSM6, CEACAM1, PITPNB, CD274, MT1E,
SEMA7A, ZBTB38, DNMBP, MT2A, PPAN, MT1G, HNRNPAB, YEATS2, PDCD2L, C11orf24, SLC15A3, EIF5A2, TRIM41, PCGF5, SPAG7, KLHDC7B, XAF1, EDN1, IFITM4P, OGFOD1, PLAT, PLLP, SARS1, POM121L8P, GAL,
ABL2, AEN, NMI, DUSP1, ISG20, PHLDB2, BOLA3, ADGRF4, RGS16, CX3CL1, KLF6, DNAH12, SPANXN3, OAS2, CDKL1, PRR5, NR1I2, MAFG, IFIH1, HLA-F, SRRT, KRT222, MFSD12, IFITM1, MT1L,
HLA-E, GADD45A, IFI6, CD209, HK2, IFI16, GPR135, TRMT61A, PMAIP1, MT1H, OASL, KHDC4, STAT1, CXCL11, BST2, GBP1, RNF6, ADAM32, TRIM22, EWSAT1, FAM86B2, CARINH, HMGA1, FRMD5, IFITM2,
MAPK6, NUDCD1, SLFN5, FGF1, CYCS, UBE2L6, FRMD6, HIVEP3, AFG3L2, TMEM167A, HLA-A, FUBP1, CAVIN3, SRSF10, MT1B, ATP6V0B, ZBP1, ARK2N, CNPY2, FAM131A, TUBB4B, GTF2E2, MB21D2, CCL5, SERPINB2,
TMEM140, ABTB2, USP30-AS1, TAF7, CD74, NFE2L3, MTHFD1L, CORO1C, SS18L1, HBEGF, PVR, PLAU, ECT2L, PHC2, MYCBP2, AK2, BEST3, ADAMTSL1, GBP4, IRF7, SRPK1, DCBLD2, HSPA5, METTL21A, CDKN1A,
KRTAP3-2, ABCE1, FA2H, MICB, ADRB2, RTP4, ERV3-2, KRTAP2-3, LMO7, TNFAIP3, HLA-B, DDX60L, G3BP1, NUAK2, LINC02693, ARIH2, PICALM, HLA-DRB3, NFE2L1, ZNF365, RCAN1, NCOA7, KRTAP1-1, ASH1L-AS1, LAMC2,
ADAMTS9, CNTN4, TNF, IFIT5, POP7, IL7R, DAND5, USP18, IRF9, MAST4, TMEM154, CXCL3, ITLN2, SLC4A5, OSBPL3, HNRNPK, LOC100505940, MAFF, SAMD9, CD68, NFKBIE, ACOT2, RSAD2, DNAJA4, ADAM8,
MAP1LC3B, GBP3, TRANK1, ZFP82, SERTAD2, MYH13, CAMKK2, TNFAIP2, CMTM3, KIAA0408, EBNA1BP2, CXCL9, POFUT4, IFI44, SLIRP, MLKL, MED26, TPI1, IFI35, FAM86FP, TSLP, CREB5, MTMR1, CSAG2, INSIG1,
IFIT2, TIMM8B, SAA4, ZNF783, FHOD3, PTAFR, IKZF3, F3, UPP1, CXCL10, CNBD1, BCCIP, TRPM6, RASGRP3, KIN, IFNB1, EXOSC2, TNFSF15, B3GNT2, NCF2, ADAT2, GTPBP4, UBE2B, GZMH, HHIP,
CD44, NT5E, HCG26, TMEM158, MOCOS, EPSTI1, PLK3, SOAT1, DRC7, LTO1, BYSL, SBDS, RABGGTB, DUSP5, TM4SF5, ZC3H12C, SRSF7, AKIRIN1, ARL4A, GNB4, RIPK2, LYAR, PTPRZ1, POGK, COA6,
LRRC2, NOTCH4, DDX55, TRIM14, B4GALT1, H2BC21, NFKB2, SRM, RAB35, SECISBP2, RSL1D1, PPM1K, HNRNPH1, CCND1, GCLM, DDX52, HYPK, IFI27, B4GALT5, SMOX, KLF11, ECE2, TNS1, RPP25, HERC6

Decreased expression (300):
PRSS12 PIGO TTC3 POLR3GL TRPT1 NFE2 ARHGEF10L ACAD9 NOA1 RGL1 ABCA17P MMP7 NUDT3 TECPR2 HNRNPA1L2 GTF2IRD1 EIF4B MPC2 MCUB MRAP2 RPA3 AQP3 DNAJC18 ETFB SZT2
IFITM10 GPR137 RPL35 NIPAL3 ZCCHC17 SPATA7 NPDC1 COBLL1 PLEKHS1 ANXA9 ANK3 GPR161 IGFBP3 RPL22 PDCD2 PDE7A IGF2R PLAAT1 FGFR3 PBX4 HS6ST1 COPS6 HTATSF1 RGL2 CAMK2N1
OBSL1 SOD3 ZNF395 SOWAHD UGT2B7 SLC9A7 PLA2G12A PBX1 TMEM161B-DT SH3PXD2A COL4A5 CPNE4 SRCIN1 ZDHHC20 CYP2U1 GSN CYB5D2 LOC100507217 ERICH2 CMAHP RPL13 CLU PLBD1 SV2B CEBPD
RNASET2 ARL3 MYO5C EPOR CTSB TLE2 MAP2K6 ABHD15 ADSS1 GPANK1 CALCOCO1 DICER1-AS1 SLCO3A1 MRPS18B ACO1 COPA ADAMTS9-AS2 ERGIC3 WDR72 STX12 MLPH TMEM45B HADHA H4C13 KAT2B
IK MTA3 STUB1 CREBL2 IRF4 AR DISP1 SLC9A6 DDB1 HTRA3 PCM1 FAM149A CAPRIN1 AOPEP GLIS3 HNRNPA3 CDKN1C AIF1L B3GNT9 CSNK1D PRMT2 CREB3L4 CLCN6 FAM187A ARHGEF39
EEF1A1 NT5DC1 EIF3H H4C5 CYP4F3 COA3 DIPK1B CACNG8 TRAK2 WDR31 TM7SF2 CPAMD8 TNS3 CLSTN3 RNF103 VWA5A TCF7L2 TMEM125 RPS14 TOMM20 MMS19 TPM2 MYH10 GAS2 SORT1
LRP4 GUCA1B RERGL PEX6 TALDO1 FAM20B VPS41 GTF2I MESP1 ADAM22 SLC16A2 DPCD IKZF2 HLA-F-AS1 HDHD2 DLX4 IFT80 KRT16P2 LRP11 VTCN1 ZNF219 CRPPA PSENEN HACL1 PRKCD
UCHL1 AK3 ID1 SHANK2 TNRC6B SATB1 CLN8 TPGS2 SERINC3 AGL TET1 LMCD1 PPIP5K2 GOLGA2 PACS2 S1PR4 UBE2I LYPD1 TSPAN8 IQCE FOXP2 AKAP11 AQP1 H3C2 PHKB
CEP68 ASB9 NEIL1 CALHM2 TBC1D8B OSCP1 NRM PPOX PGAP4 KIAA0930 PTP4A3 ORAI2 ZNF329 SMARCA2 CRAT NUDT8 CDK5 PRKCA HPF1 CCNO NECAB3 GNG12 RDH10 CYP1B1 TEX36
FANK1 SPOCK2 GRHPR EIF4H CYBRD1 RTN3 BOLA1 DHRS4-AS1 SCIN SLC67A1 SYNE2 TSEN34 MRAS STRN AQP5 DUSP19 RPL30 DUT KIF13B GATM ATRNL1 BCAS3 KIAA1549L BKGD DIRAS1
METTL9 LCORL TGOLN2 DUSP13B SELENON ST6GAL1 TTC12 TMEM8B ARHGAP44 CD302 AGTPBP1 CSGALNACT1 RILPL2 ZBTB7A PPP2R5A SPAG5 REPS2 ACOX1 PPP1CA FDXR ZNF33A KRT19 ZNF605 KLHL23 AAMDC
VPS26C COA5 RANBP17 CACNG1 CBX5 BPTF CDC42EP4 USE1 NR2F2-AS1 LOC100289098 CCDC24 ERP27 ACAP2 LPP CTDSP2 AGBL5 PNRC1 ST13 ATP9B WDR19 UBL3 ALCAM LIN7A C5 FAM171B
